trioxysalen-5736
Homo sapiens, Harmonizome dataset CMAP Signatures of Differentially Expressed Genes for Small Molecules

Set type: small molecule perturbation
Association: gene-small molecule associations by differential expression of gene following small molecule perturbation
Measurement: gene expression by microarray

Increased expression (99):
NRN1, MEFV, CELP, ZNF280A, CNPY4, CYSLTR2, HNF1B, GRTP1, ESRRG, SH3BP2, GPR162, TNFRSF13B, AKR1C2, TFF3, HECW1, GK3, CTIF, DPF1, GPX3, LINC02249, HCG9, VPS13C, PCOTH, GRM1, SP1,
DOCK6, COL8A2, IL6ST, DLC1, HFE, PBX1, GSK3A, C11orf16, ATP11A, NCLN, MYH3, HCP5, BAIAP3, CACNB1, ARRB1, GPLD1, GSTM5, SEMA3G, PGAP4, MTMR8, GNB3, FRMD1, CD58, PRDM14, CACNG1,
OR10H3, CALHM2, CCDC198, TNPO2, MEGF8, AIF1, MST1L, CFAP45, PDE4D, SLC11A1, CDH8, GJA4, PATZ1, VPREB1, LILRA6, MAP3K7CL, KRT2, SKP2, BAAT, KIF25-AS1, ATP10A, TONSL, SPHK2, KRT34, AIPL1,
MCF2L, FAM66D, ING4, PGM5, INSL5, FOXG1, TRANK1, LZTS1, CHAT, HEMK1, COL17A1, MORN1, ZSCAN2, KCNH6, XIAP, NTM, CAPZB, TNFSF18, BMP2, TNFRSF11B, MPZ, KLK13, ZNF771, SIGLEC7

Decreased expression (100):
A1CF ABCB8 ADCY6 AFAP1 ALG12 ALPK1 ANKRD13C-DT ANKZF1 AP5S1 APLP1 ARHGEF28 AXIN1 BAHD1 BMERB1 BTC C1R CCDC88C CDKN2D CHRNA10 CLDN14 CNGB3 CORT CRY2 DMTN DRC8
EIF5A2 EPHB6 ETNK2 F3 FABP4 FGD6 FGL1 GATA6 GMEB1 GNG4 GPATCH2L H2BC7 HAUS6 HOXC10 HYAL3 IL17RB IRF2 KLF3 KLF7 KRT8P12 L2HGDH LOC100127972 LY6G5C LYL1 MAP9
MBTD1 MEIS3P1 MICAL1 MITF MOXD1 MT1M MVD MX1 MYL5 MYLIP NDRG4 NPFFR1 NTSR1 OCLN ORAI3 OTULINL PADI1 PIGZ PITPNM1 PLAAT4 PLCD1 PLD3 PLEKHO2 PLXNA3 PPP1R9A
RGS19 RHOBTB2 RNF125 RNPEPL1 ROGDI SCN9A SEC61A2 SKA1 SLC14A1 SLC5A2 STX5 TMEM8B TRMT2A USP32 VEZT WFDC2 XYLT2 YPEL1 YY2 ZBED1 ZBTB22 ZC3H12A ZMYM1 ZNF205 ZNF816
